Organism: Mus musculus
Source: Enrichr library HDSigDB Mouse 2021
Set type: gene signatures collected for Huntington's disease research
Resource: https://www.hdinhd.org/

Genes (22):
- Aatf (apoptosis antagonizing transcription factor)
- Ada (adenosine deaminase)
- Adipor1 (adiponectin receptor 1)
- Adipor2 (adiponectin receptor 2)
- Ddx17 (DEAD box helicase 17)
- Ddx31 (DEAD/H box helicase 31)
- Ddx5 (DEAD box helicase 5)
- Dus1l (dihydrouridine synthase 1 like)
- Gid4 (GID complex subunit 4, VID24 homolog)
- Minpp1 (multiple inositol polyphosphate histidine phosphatase 1)
- Ngdn (neuroguidin, EIF4E binding protein)
- Polr1e (polymerase (RNA) I polypeptide E)
- Prmt1 (protein arginine N-methyltransferase 1)
- Prmt8 (protein arginine N-methyltransferase 8)
- Rpia (ribose 5-phosphate isomerase A)
- Rras2 (RAS oncogene related 2)
- Rrp9 (ribosomal RNA processing 9, U3 small nucleolar RNA binding protein)
- Slc25a29 (solute carrier family 25 (mitochondrial carrier, palmitoylcarnitine transporter), member 29)
- Slc35f5 (solute carrier family 35, member F5)
- Spo11 (SPO11 initiator of meiotic double stranded breaks)
- Trmt11 (tRNA methyltransferase 11)
- Utp6 (UTP6 small subunit processome component)

Set: Genes Down-Regulated In Htt103Q Changed Genes In Yeast GSE18644
Study: GSE18644
